Organism: Homo sapiens
Source: Enrichr library RummaGEO DrugPerturbations 2025
Set type: genes differentially expressed after treatment with a drug or compound
Resource: https://rummageo.com/

Up-regulated or higher (314):
APPBP2, MINDY4, YPEL2, RAPGEF3, SNPH, HSFX1, PPIL6, SRGAP2, MRS2, AGXT2, LRRFIP2, WDR47, RGS9BP, CCPG1, ABCB1, ROGDI, AKR1B10, GALNT14, CRELD1, COL6A5, YPEL3, SIGLEC1, MATN2, RNF150, LNPEP,
PPP2R5B, PIANP, SPACA9, DRAM1, DLG1, BTG1, STN1, OR2D3, MINDY2, GOLGB1, TMEM187, ZNF454, COLGALT2, ZNFX1, ANTXR2, SESN3, ATP10D, SLC6A3, SMTN, ADHFE1, PKIG, WDR49, ATG9B, SH3TC2, LDAF1,
ANKRD33B, PML, SDC4, SERPINI1, SUSD4, MICOS10-NBL1, BICDL1, COQ10B, APOA4, SLC30A1, ARMH4, PMS2, TMEM200A, LRRTM2, HEATR5B, AOC2, THSD4, SLC24A1, PIGU, ARHGAP27, HSDL2, PDCD4, SLC16A6, ZKSCAN1, TNFRSF21,
TXNIP, LMLN, LEPROT, ABCA7, CBLN3, CCND2, HYKK, SKAP2, HNF1B, ACSM1, SMIM14, YIPF1, MUC1, TAF13, DNAJC16, OSGIN2, SLC17A1, GRK4, SNX19, TK2, CEACAM19, PIK3R1, PCSK1N, PBXIP1, TMOD2,
ADCY5, BRD3OS, ITGA7, DLGAP4, PRRG4, TMEM205, KRT222, ABCA13, ITM2B, ST3GAL5, SCEL, DZANK1, PLK5, ANKRD24, TSTD1, ABTB3, KMO, CYP4V2, GBA3, TMEM63B, RSPH3, SLAMF7, EPB41L5, TXLNB, CTSO,
IDUA, MAP7, LDOC1, IVD, ENTREP1, S1PR1, DHX58, WIPI1, SIL1, RAB6B, SELPLG, ATP11A, CXCL8, KIAA0408, FAM110C, ATP7B, CBY1, FLYWCH2, SLC48A1, GARIN1B, SSR4, ZNF319, TPRG1L, SLC16A9, NR1I3,
MXD4, TMEM178A, HDAC9, RABAC1, B4GALT4, TRPM4, CLBA1, NBR1, UNC13B, SDSL, TG, ITFG1, MRAP2, SLC43A2, BEX4, TMEM139, RELL2, SERPINA6, CFAP263, NHERF4, ACOX1, PAFAH2, RFX5, FBXL20, EIF4E3,
GYG1, HOXD8, MBOAT7, DNAJC25, TSPAN3, CDK5, SLC17A3, SLC44A2, GNPTG, CYP3A5, MIDN, SH3GL2, GOLT1A, ANKRD42, DBNL, SLC2A9, GFOD2, RHOC, TIGAR, RNF103, PITPNC1, CYB5D2, NPBWR1, TRPM3, AVPR1B,
ARSG, SLFN5, IQUB, PCDHB4, BLCAP, DHRS3, TIGD6, BAMBI, B4GALT5, GMIP, DAPP1, SCGB1D1, ACSM3, GPR150, BAIAP2L2, TTLL6, EGFL7, PIK3IP1, PNRC1, AZGP1, SLC16A14, ACSL4, PHETA1, UNC79, JUP,
DISP1, OLFML2B, GJB5, ICA1, BBS10, TTLL1, CEP290, OSBPL2, GPC4, TINCR, DLGAP3, NXPE4, TMCC1, NRBP2, CNTN3, CD9, RASSF6, ARRDC4, AKR1C8, IGFBP7, SYTL2, S100A13, DPP4, LRATD2, ABCC10,
MYO5B, ABHD16A, CYP2J2, SLC38A1, ENTPD7, CEBPE, SPDYE2B, MARCHF2, SULF2, MTCL3, AACS, PIERCE1, ABLIM1, RAB36, CEP164, AFF2, CRYL1, SEZ6L2, TRIM38, ERBB2, ATP6AP2, CRYAB, CRYM, BTBD7, UBE2H,
IL6ST, GFUS, SUSD6, GNAT2, SYT6, CHPF, ABCB5, LRRC31, PCSK7, SLC16A4, MACF1, BCLAF3, PEX7, FKBP14, MAST4, CROT, CHL1, OCIAD2, PCDHAC1, ZSWIM8, ULK4, ATP8A2, GDPGP1, SPON1, SPRY4,
SHC3, SPATA17, GOLGA8M, BBLN, DUSP6, ULBP2, KLHL13, TMEM41A, TRIM66, CACNA1D, SLC25A20, MPZL1, DDO, CDYL2

Down-regulated or lower (423):
ADD3, ADGRA3, AJUBA, AK2, ANKMY1, ANLN, ANP32B, ANP32E, ARHGAP11A, ARHGAP19, ARHGAP32, ARHGAP33, ARHGEF39, ARL4A, ARL6IP6, ASF1B, ASPM, ATAD2, ATAD5, ATOH8, AURKB, AUTS2, B4GALNT3, BAHCC1, BARD1,
BIRC5, BLM, BNIP3, BRCA1, BRIP1, BUB1, BUB1B, BUD13, CACYBP, CAMKK1, CARHSP1, CBX1, CBX2, CBX5, CCDC167, CCNA2, CCNB1, CCNB2, CCNE2, CCNF, CCNG1, CDC45, CDCA3, CDCA5, CDCA7,
CDCA8, CDK1, CDK2, CDKAL1, CDKN1B, CDKN3, CDT1, CENPA, CENPE, CENPF, CENPM, CENPU, CENPW, CENPX, CFL2, CGB8, CGGBP1, CHAF1A, CHAF1B, CHRNA3, CHRNA5, CIP2A, CISD3, CKAP2L, CLASRP,
CLDN5, CLIC3, CLIC6, CLN6, CLSPN, CNTLN, CNTRL, COCH, CPAP, CREB1, CREBZF, CSRP2, CTAGE1, CWF19L1, DAZAP1, DCAF12L1, DCBLD1, DDX11, DEK, DENND11, DEPDC1, DHDDS, DHFR, DHPS, DHX15,
DLGAP5, DMAC2, DNASE1L2, DNMT1, DOT1L, DPYSL5, DTYMK, DUS3L, DUSP2, DYNC2I2, DYRK4, E2F2, E2F8, EFHD1, EIF2A, EMP2, ENOSF1, ESPL1, EXO1, EXOSC8, EXOSC9, EZH2, FAM111B, FAM76B, FAM90A12,
FANCA, FANCD2, FANCI, FBL, FBLN7, FBRSL1, FBXL3, FBXO5, FKBP5, FOXA2, FOXM1, FOXN2, FUBP1, GAGE1, GEMIN2, GFRA1, GINS2, GINS3, GJD3, GMNN, GNB1L, GNB3, GPSM2, GRIN3B, GTSE1,
H1-10, H1-2, H1-3, H1-4, H2AC11, H2AC12, H2AC14, H2AC19, H2AC20, H2AC21, H2AC4, H2AC6, H2AC7, H2AX, H2AZ2, H2BC12, H2BC13, H2BC15, H2BC17, H2BC18, H2BC21, H2BC4, H2BC5, H3C13, H3C7,
H4C15, HAUS5, HDGF, HDIP1, HELLS, HJURP, HMGB1, HMGB2, HMGN2, HMMR, HNRNPA2B1, HNRNPA3, HNRNPD, HNRNPDL, HNRNPL, HNRNPR, HP1BP3, HUNK, HYLS1, IAH1, ID1, IL37, ILF3, INCENP, IQGAP3,
KCTD3, KIAA0586, KIF11, KIF14, KIF15, KIF18B, KIF20A, KIF22, KIF23, KIF2C, KIF4A, KIFC1, KLHL23, KNL1, KNTC1, KRABD3, LMNB1, LOC102724560, LRIG1, LRRC45, LRRC61, LRRC8C, LSM11, LSM2, MACROH2A1,
MAD2L1, MAMDC4, MAZ, MBNL3, MBOAT1, MCM10, MCM7, MCM9, MESP1, METTL17, MKI67, MND1, MORN3, MRPL11, MRPL48, MRPS18C, MTBP, MTFP1, MTMR2, MXD3, MYB, MYBL2, MYO19, MYO1B, MYO3A,
NASP, NCAPD2, NCAPG, NCAPH, NCAPH2, NDC80, NDUFAF6, NEK2, NES, NFATC3, NGDN, NRARP, NRAS, NRGN, NSD2, NTAQ1, NUCKS1, NUF2, NUP160, NUP54, NUP85, NUSAP1, OAS3, OIP5, OXGR1,
PABIR2, PARP1, PARP2, PAXIP1, PCIF1, PCLAF, PCNA, PDE8A, PHACTR4, PHF19, PHGDH, PIF1, PIGA, PIMREG, PLCXD1, PLK1, PLK4, PM20D2, PMAIP1, PMF1-BGLAP, POLA1, POLD1, POLD3, POLE, POLE2,
PRC1, PRELID2, PRIM1, PRKD3, PRMT6, PRPF3, PRPF38A, PRPF38B, PRPS2, PRR11, PSRC1, PTMA, PTTG1, QKI, RAB27A, RAB28, RACGAP1, RAD51AP1, RAD54L, RAI1, RBFA, RBL1, RECQL4, RFX2, RMI1,
RNASEH2B, RNASEH2C, RNF138, RRM2, RSBN1L, RTEL1, RTKN2, RTTN, S100A9, SACK1D, SAE1, SAMD11, SERTAD4, SETD6, SF3A2, SF3B1, SFPQ, SFXN2, SHCBP1, SKA1, SKA2, SKA3, SLC25A15, SLC7A2, SLF1,
SLFN13, SMC1A, SMC3, SMC4, SNRNP48, SNRPA, SNRPA1, SOX10, SP3, SP4, SPAG5, SPC24, SPC25, SPIN4, SRRT, SRSF1, SRSF10, SRSF2, SRSF3, SRSF4, SRSF7, SSRP1, SSX7, STARD6, STK17B,
STK39, STMN1, SYT8, TCERG1, TENT4A, TET1, TET2, TFAP4, TGIF2, THOC1, THUMPD2, TICRR, TIFA, TIMELESS, TIPE1, TK1, TMEM106C, TMPO, TMSB15B, TNFRSF13C, TOP2A, TP73, TPX2, TRA2B, TRDMT1,
TRIM59, TROAP, TTK, TUBGCP4, U2SURP, UBE2C, UBE2E3, UBE2T, UHRF1, UHRF2, USP1, USPL1, UXT, VBP1, VEZF1, VNN2, VWA1, WDR76, XPO1, ZNF202, ZNF496, ZNF559, ZWINT

Set: GSE195568 6 V 0 PALBOCICLIB HUMAN
Study: GSE195568
